MON2
Homo sapiens, Harmonizome dataset CM4AI KOLF21J CRISPRi Gene Perturbation Atlas

MON2 homolog (S. cerevisiae).  (NCBI Entrez Gene Database, 23041)

Set type: gene perturbation
Association: gene-gene perturbation associations by differential expression of gene A following perturbation of gene B
Measurement: gene expression by RNA-seq

Increased expression (217):
TMEM212 OR10A6 OR10A2 UCP3 DSG3 CACNA1I FAM90A1 OLIG1 LILRB3 NFAM1 PRODH2 DCAF4L1 TXNDC8 FAM90A26 SOX7 CD96 GOT1L1 NPAP1 MS4A4A OR52H1 HEATR9 NCMAP EFNA1 TNFSF13 C19orf67
CRX TMEM82 YY2 FOXJ1 COL15A1 SPINK14 TRPC5OS REM2 ETV2 OR7A17 KHDC3L UBA7 GPR22 LIM2 SLC9C2 ANKRD34A ADGB UBE2U PTGER2 OR1L6 MS4A18 AIPL1 CIMAP1B GBP6 RSPH4A
MUSTN1 TMPRSS6 ADRB1 ARL14EPL SYT15 CNTN6 ACE2 ELFN2 CES4A SLC7A14 H2BK1 LOC124903233 H3C14 UBE2L5 FNDC11 TMEM121B RNF227 TBXT PLAAT4 GPR85 GPR84 FRK COX7A1 RLBP1 ISM2
SPDYE6 FAM153A HBA2 TAS2R3 NRN1 NTRK1 TUBA3D CLDN5 OR7C1 PABPC1L2B CNTFR MYOG C1QTNF1 BHLHA9 HAPLN2 ULBP3 CATSPER3 C3orf80 ZNF582 GSTT2 ITGAX CST7 RAD51AP2 HHATL GCOM1
NIPAL4 AKNAD1 CBX4 DRD3 DYDC1 DNAH12 SPRN NBPF8 ERMN PCDHGB2 CTF1 GNA15 KCNK4 MR1 PCDHGA4 FOXE3 ADGRD1 CDH22 CALU KLHDC1 SFTA2 SMPD1 EIF4E1B UPK1A NT5DC4
ANKRD53 SYNPO CYP26B1 ANKS4B KLK15 KLK6 PABPN1L SPEF1 AMH BOLL PRSS51 CYP2C19 POTEI GPBAR1 C2CD2L APOL6 GGN CLNK PRAP1 ANGPTL6 SLC51B RGPD5 GABRG1 PGM5 PADI1
NLRP5 TTC36 TBC1D26 EYA4 CYP4A22 NUTM2D PITX3 PFKFB1 TPPP FADS6 SLITRK6 NLRP11 SLC10A5 DUSP15 GABRR3 LRRC8C-DT PDE6B TOR1AIP2 MYRIP PCDH15 LDB2 C2orf81 GABPB1 SPEN TPST1
PDXDC1 SERTM2 GLRB SSC5D GNRH1 LRRTM2 TEX11 PATL1 USP18 SEPTIN2 ARMC5 MYO18B LYG2 MUC6 LCN10 KIAA0232 RBM10 AP5B1 ZNF213 SIRT5 HLA-DRA MX1 STT3A MOB1B TRPS1
WDR7 ARID1B ZNF207 SLU7 ZNF215 DMWD TBC1D13 PIP5KL1 XIRP2 LIAT1 ROCK1 VEGFA OSBPL8 ADPGK ACADVL BTBD2 KLHDC8A

Decreased expression (113):
- RILP (Rab interacting lysosomal protein)
- NAP1L5 (nucleosome assembly protein 1 like 5)
- ZNF221 (zinc finger protein 221)
- SEC14L4 (SEC14 like lipid binding 4)
- PRCC (proline rich mitotic checkpoint control factor)
- ZNF763 (zinc finger protein 763)
- NFIX (nuclear factor I X)
- ICAM1 (intercellular adhesion molecule 1)
- ADRA1D (adrenoceptor alpha 1D)
- TRIM68 (tripartite motif containing 68)
- CD86 (CD86 molecule)
- CLPSL1 (colipase like 1)
- TMIGD3 (transmembrane and immunoglobulin domain containing 3)
- ACTA1 (actin alpha 1, skeletal muscle)
- PCDHA6 (protocadherin alpha 6)
- RNASE4 (ribonuclease A family member 4)
- FAM86B2 (family with sequence similarity 86 member B2)
- MEI1 (meiotic double-stranded break formation protein 1)
- PROB1 (proline rich basic protein 1)
- PLK5 (polo like kinase 5 (inactive))
- TOMM20L (translocase of outer mitochondrial membrane 20 like)
- TRIM73 (tripartite motif containing 73)
- LRRTM1 (leucine rich repeat transmembrane neuronal 1)
- ELF4 (E74 like ETS transcription factor 4)
- RAI2 (retinoic acid induced 2)
- WLS (Wnt ligand secretion mediator)
- PLEKHD1 (pleckstrin homology and coiled-coil domain containing D1)
- CCDC121 (coiled-coil domain containing 121)
- GAB3 (GRB2 associated binding protein 3)
- HPCA (hippocalcin)
- CCDC9B (coiled-coil domain containing 9B)
- GNGT2 (G protein subunit gamma transducin 2)
- ZCCHC12 (zinc finger CCHC-type containing 12)
- SERPINB4 (serpin family B member 4)
- UNC93A (unc-93 homolog A)
- IFT70B (intraflagellar transport 70B)
- WFDC1 (WAP four-disulfide core domain 1)
- CD70 (CD70 molecule)
- PXDC1 (PX domain containing 1)
- IGFBP3 (insulin like growth factor binding protein 3)
- SMYD1 (SET and MYND domain containing 1)
- RNF112 (ring finger protein 112)
- DPH1 (diphthamide biosynthesis 1)
- SPMIP6 (sperm microtubule inner protein 6)
- AQP4 (aquaporin 4)
- SAPCD2 (suppressor APC domain containing 2)
- IPO4 (importin 4)
- FAM50B (family with sequence similarity 50 member B)
- GALR1 (galanin receptor 1)
- ISG20L2 (interferon stimulated exonuclease gene 20 like 2)
- EDA2R (ectodysplasin A2 receptor)
- CAD (carbamoyl-phosphate synthetase 2, aspartate transcarbamylase, and dihydroorotase)
- ATPSCKMT (ATP synthase c subunit lysine N-methyltransferase)
- APC (APC regulator of Wnt signaling pathway)
- KIAA1671 (KIAA1671)
- THNSL2 (threonine synthase like 2)
- HPS6 (HPS6 biogenesis of lysosomal organelles complex 2 subunit 3)
- ZNF674 (zinc finger protein 674)
- ZNF554 (zinc finger protein 554)
- H4C16 (H4 histone 16)
- ARV1 (ARV1 fatty acid homeostasis modulator)
- C3orf18 (chromosome 3 open reading frame 18)
- NIPAL2 (NIPA like domain containing 2)
- DENND1C (DENN domain containing 1C)
- WWC3 (WWC family member 3)
- MPLKIP (M-phase specific PLK1 interacting protein)
- PLEKHO1 (pleckstrin homology domain containing O1)
- ATP5MC3 (ATP synthase membrane subunit c locus 3)
- AOX1 (aldehyde oxidase 1)
- RNASEH2A (ribonuclease H2 subunit A)
- IRAG1 (inositol 1,4,5-triphosphate receptor associated 1)
- RUMY1 (regulator of UNG2 and MKLN1 interacting yippee protein 1)
- CATSPERQ (catsper channel auxiliary subunit theta)
- REC114 (REC114 meiotic recombination protein)
- ADRA2C (adrenoceptor alpha 2C)
- SHLD3 (shieldin complex subunit 3)
- SGCZ (sarcoglycan zeta)
- LGR4 (leucine rich repeat containing G protein-coupled receptor 4)
- NBEAL1 (neurobeachin like 1)
- BMP8A (bone morphogenetic protein 8a)
- CCDC110 (coiled-coil domain containing 110)
- FBXL6 (F-box and leucine rich repeat protein 6)
- PRDM5 (PR/SET domain 5)
- OR1F1 (olfactory receptor family 1 subfamily F member 1)
- RNFT1 (ring finger protein, transmembrane 1)
- HTR1A (5-hydroxytryptamine receptor 1A)
- SLC34A2 (solute carrier family 34 member 2)
- SNAP25 (synaptosome associated protein 25)
- RSPH9 (radial spoke head component 9)
- PIPOX (pipecolic acid and sarcosine oxidase)
- STXBP4 (syntaxin binding protein 4)
- CITED2 (Cbp/p300 interacting transactivator with ED-rich tail 2)
- ZDHHC19 (zDHHC palmitoyltransferase 19)
- ZSCAN20 (zinc finger and SCAN domain containing 20)
- CAPN12 (calpain 12)
- SSR4 (signal sequence receptor subunit 4)
- OSBPL11 (oxysterol binding protein like 11)
- COA4 (cytochrome c oxidase assembly factor 4 homolog)
- IDH3B (isocitrate dehydrogenase (NAD(+)) 3 non-catalytic subunit beta)
- NEFH (neurofilament heavy chain)
- HSPD1 (heat shock protein family D (Hsp60) member 1)
- BOP1 (BOP1 ribosomal biogenesis factor)
- TTLL7 (tubulin tyrosine ligase like 7)
- CTNNBL1 (catenin beta like 1)
- PLEKHB1 (pleckstrin homology domain containing B1)
- CARMIL2 (capping protein regulator and myosin 1 linker 2)
- TNPO1 (transportin 1)
- PCOLCE (procollagen C-endopeptidase enhancer)
- FKBP1A (FKBP prolyl isomerase 1A)
- RAF1 (Raf-1 proto-oncogene, serine/threonine kinase)
- SRI (sorcin)
- TRIM16 (tripartite motif containing 16)
- RPF1 (ribosome production factor 1 homolog)
